Organism: Homo sapiens
Source: Harmonizome dataset CMAP Signatures of Differentially Expressed Genes for Small Molecules
Set type: small molecule perturbation
Association: gene-small molecule associations by differential expression of gene following small molecule perturbation
Measurement: gene expression by microarray

Increased expression (99):
ING4, ZNF76, TMEM8B, GALK2, EFNB1, VCAN, ARSD, MT1HL1, GPR19, MT1M, PML, MXD3, PDCD4, PRPH, CASP1, WIPF1, IL17RC, PRIM2, RUSF1, PIM1, PTPN18, FLI1, GABARAPL1, PFDN4, GFOD2,
ZMIZ2, C1RL, TMEM53, KLHL24, ITGA2B, MYO1B, HNMT, DNAL4, CDC25C, PCDHGB5, IFI6, DNAH3, VGLL3, KRT15, MAP2K5, LRRK1, GREM1, YPEL1, USP27X, STON1, SYNJ2, FRS3, MYL5, LSM14B, GZMK,
RNASE4, UNC13A, MUC3B, SNAPC5, SLC35C1, LYPD3, ARNT, TNFRSF10B, CDK19, HPS4, NR4A2, CCPG1, ASB7, DENND3, FNDC11, PPARD, DNAJC17, GSTM4, PTHLH, ARHGEF16, CCNG2, EPOR, PRR4, RNF170, CCDC28A,
MMP14, POLL, RNMT, PBXIP1, GLB1L, TFPI, POTEKP, PARVA, KDM6B, AMIGO2, SIX2, MCTP2, BACH2, CDKN1C, NXT2, ABR, IFT27, ASAP3, CLEC11A, ACVR2B, HAUS5, ADAM10, WDR48, HEATR6

Decreased expression (100):
CLBA1, MUC6, H1-6, DSCAM, NAA16, CD1C, CNNM1, MAGOHB, MIR622, SH3GL2, URB2, WNT10B, TOM1, TGM1, RPP25, STC2, MMP15, KRT4, RPUSD2, EYA3, PLPPR4, PLEKHF1, HCN4, F3, PTPRS,
SCIN, F2RL3, PRR14L, ZNF778, EHF, STAB2, TIMM9, SPTBN2, RAB36, SIRAL2, GPT, SLC1A3, RBFOX1, ZNF749, NABP1, CADPS2, PRR7, LOC257152, PUS1, TRMU, CNR2, ZNF215, MTCP1, C8A, REC8,
TUBA4B, INHA, SAMHD1, RPA4, PSMB9, ART1, WDR3, REM1, ZNF768, GBP2, TLR2, CDIP1, SLC17A4, ZNF253, IL7R, ASPHD1, METTL1, MMP9, TADA2A, MELTF, GNG4, TOMM40, HOXA3, CDT1, ZNF668,
CPNE7, MICALL2, NEUROD4, FAM53B, CCNO, SAYSD1, CNNM4, CA9, PAK3, KMT5A, CHRDL1, CMKLR2, EXOSC1, CYP1A1, TIGAR, OR10H1, HIVEP3, MAGIX, SNRPN, H2AC16, SHC3, IL17RA, CCDC57, SCN10A, AMPH

Gene list: sirolimus-5932
